Gene set: 7d FAM
Species: Rattus norvegicus
Database: Enrichr library TG GATES 2020
Set type: genes differentially expressed in rat or human cells and tissues after a compound
Resource: https://toxico.nibiohn.go.jp/english/

Genes (29):
Abcg8, Adgre1, Bcar3, C2h4orf46, Dnajb6, Golt1a, H6pd, Ifit1, LOC102554026, Ltc4s, Ly75, Map2k6, Marveld1, Meox2, Nfe2, Nqo1, Nrg1, Oard1, Phf19, Popdc2, Ppp1r14a, Sh3yl1, Slc22a8, Spink1, St6galnac3,
Tbc1d9, Tnfrsf9, Vsig10, Yeats4
